Organism: Homo sapiens
Source: Harmonizome dataset CMAP Signatures of Differentially Expressed Genes for Small Molecules
Set type: small molecule perturbation
Association: gene-small molecule associations by differential expression of gene following small molecule perturbation
Measurement: gene expression by microarray

Increased expression (98):
ADTRP ANKH AQP1 ARHGAP26 ATP2A3 BTBD18 CC2D1A CCND1 CD79B CNPY4 COL1A2 CRYM CTSZ CXCL11 DAB2 DDR1 DDX51 DMWD DPYSL3 DRD2 DST ECE1 EFEMP2 EHMT2 ENG
ERBB2 FBXW10B FCAR FCGRT GGA3 GLRB GPR35 GSN HRAS IFT140 IGFBP2 IL17RC IL27RA ING2 KAZALD1 KIAA0319L KPNA6 KRT6B LEF1 LMNA MRPL44 MYH14 MYL10 MYL4 MYRF
NDNF NFKBIB NOD2 NOTCH4 OLFML2A OR3A3 OR7E156P PALLD PDE4D PDHA2 PHF1 PIP PLA2G6 POU2F2 PPFIBP2 PRB4 PVR RAB3IL1 RAP1GAP2 RASAL2 RBFOX1 RGS14 S100A14 SEC61A2 SETD1A
SGCG SLC16A5 SLC1A3 SPACA9 SPINK2 ST6GAL1 ST8SIA3 SULT2B1 SZT2 TACSTD2 TAT TBKBP1 TMEM144 TRIM31 TUBA3C USP22 USP46 VPS53 YOD1 ZNF484 ZNF552 ZNF771 ZNF862

Decreased expression (99):
- MYL5 (myosin light chain 5)
- MTHFD2L (methylenetetrahydrofolate dehydrogenase (NADP+ dependent) 2 like)
- RRP1 (ribosomal RNA processing 1)
- CCRL2 (C-C motif chemokine receptor like 2)
- KYAT1 (kynurenine aminotransferase 1)
- GPR27 (G protein-coupled receptor 27)
- MIR22HG (MIR22 host gene)
- DHX35 (DEAH-box helicase 35)
- ACP3 (acid phosphatase 3)
- KCNK5 (potassium two pore domain channel subfamily K member 5)
- MYH15 (myosin heavy chain 15)
- HSPA4L (heat shock protein family A (Hsp70) member 4 like)
- TRMT2A (tRNA methyltransferase 2A)
- VCPKMT (valosin containing protein lysine methyltransferase)
- KRABD4 (KRAB domain containing 4)
- KAT2A (lysine acetyltransferase 2A)
- IFI6 (interferon alpha inducible protein 6)
- CD180 (CD180 molecule)
- NHERF1 (NHERF family PDZ scaffold protein 1)
- PRRG4 (proline rich and Gla domain 4)
- GUSBP3 (GUSB pseudogene 3)
- TEC (tec protein tyrosine kinase)
- ZNF354A (zinc finger protein 354A)
- HDHD3 (haloacid dehalogenase like hydrolase domain containing 3)
- FGL2 (fibrinogen like 2)
- BAHCC1 (BAH domain and coiled-coil containing 1)
- THEM6 (thioesterase superfamily member 6)
- SUV39H2 (SUV39H2 histone lysine methyltransferase)
- TMEM242 (transmembrane protein 242)
- CILK1 (ciliogenesis associated kinase 1)
- TSPYL2 (TSPY like 2)
- ZNF155 (zinc finger protein 155)
- MYBPH (myosin binding protein H)
- IFIT2 (interferon induced protein with tetratricopeptide repeats 2)
- BIRC3 (baculoviral IAP repeat containing 3)
- MITF (melanocyte inducing transcription factor)
- ACADS (acyl-CoA dehydrogenase short chain)
- FNBP1L (formin binding protein 1 like)
- MAP3K20 (mitogen-activated protein kinase kinase kinase 20)
- ZNF222 (zinc finger protein 222)
- SGTA (small glutamine rich tetratricopeptide repeat co-chaperone alpha)
- SSBP3 (single stranded DNA binding protein 3)
- AMIGO2 (adhesion molecule with Ig like domain 2)
- ZCWPW1 (zinc finger CW-type and PWWP domain containing 1)
- PTPN9 (protein tyrosine phosphatase non-receptor type 9)
- LAMP5 (lysosome associated membrane protein 5)
- FAH (fumarylacetoacetate hydrolase)
- ACAD10 (acyl-CoA dehydrogenase family member 10)
- POMGNT1 (protein O-linked mannose N-acetylglucosaminyltransferase 1 (beta 1,2-))
- H2BC15 (H2B clustered histone 15)
- RPL13P5 (ribosomal protein L13 pseudogene 5)
- MCUB (mitochondrial calcium uniporter dominant negative subunit beta)
- THAP10 (THAP domain containing 10)
- PEX26 (peroxisomal biogenesis factor 26)
- SLC12A9 (solute carrier family 12 member 9)
- ENO3 (enolase 3)
- TMA16 (translation machinery associated 16 homolog)
- STX5 (syntaxin 5)
- RELB (RELB proto-oncogene, NF-kB subunit)
- MTMR12 (myotubularin related protein 12)
- TPM3 (tropomyosin 3)
- CDIPT (CDP-diacylglycerol--inositol 3-phosphatidyltransferase)
- MXD3 (MAX dimerization protein 3)
- DNAJC1 (DnaJ heat shock protein family (Hsp40) member C1)
- PARP16 (poly(ADP-ribose) polymerase family member 16)
- BBOF1 (basal body orientation factor 1)
- PIR (pirin)
- BCL7A (BAF chromatin remodeling complex subunit BCL7A)
- ZC3H3 (zinc finger CCCH-type containing 3)
- PRKAB2 (protein kinase AMP-activated non-catalytic subunit beta 2)
- GID4 (GID complex subunit 4 homolog)
- H4C4 (H4 clustered histone 4)
- MUTYH (mutY DNA glycosylase)
- CIC (capicua transcriptional repressor)
- PTPN4 (protein tyrosine phosphatase non-receptor type 4)
- RPS6KB2 (ribosomal protein S6 kinase B2)
- TMEM53 (transmembrane protein 53)
- UNC93B1 (unc-93B1 regulator of TLR signaling)
- FER (FER tyrosine kinase)
- STRN4 (striatin 4)
- PIK3R5 (phosphoinositide-3-kinase regulatory subunit 5)
- EEF2KMT (eukaryotic elongation factor 2 lysine methyltransferase)
- ID3 (inhibitor of DNA binding 3)
- GSTA4 (glutathione S-transferase alpha 4)
- ADAM15 (ADAM metallopeptidase domain 15)
- MINDY3 (MINDY lysine 48 deubiquitinase 3)
- ZNF225 (zinc finger protein 225)
- PYGB (glycogen phosphorylase B)
- H3C8 (H3 clustered histone 8)
- ZNF580 (zinc finger protein 580)
- ACP2 (acid phosphatase 2, lysosomal)
- TESK1 (testis associated actin remodelling kinase 1)
- SLC15A3 (solute carrier family 15 member 3)
- SLC10A3 (solute carrier family 10 member 3)
- C5 (complement C5)
- TRMU (tRNA mitochondrial 2-thiouridylase)
- PCOLCE2 (procollagen C-endopeptidase enhancer 2)
- CENPT (centromere protein T)
- SCML2 (Scm polycomb group protein like 2)

Gene set: gibberellic acid-2910
